Organism: Homo sapiens
Source: Harmonizome dataset CMAP Signatures of Differentially Expressed Genes for Small Molecules
Set type: small molecule perturbation
Association: gene-small molecule associations by differential expression of gene following small molecule perturbation
Measurement: gene expression by microarray

Increased expression (100):
- ADCY2 (adenylate cyclase 2)
- ADORA1 (adenosine A1 receptor)
- ADORA3 (adenosine A3 receptor)
- AFF2 (ALF transcription elongation factor 2)
- ALDOB (aldolase, fructose-bisphosphate B)
- ANGPTL4 (angiopoietin like 4)
- ANXA10 (annexin A10)
- APBA1 (amyloid beta precursor protein binding family A member 1)
- ARG1 (arginase 1)
- ARMCX2 (armadillo repeat containing X-linked 2)
- ASH1L (ASH1 like histone lysine methyltransferase)
- ATP9A (ATPase phospholipid transporting 9A)
- BACH1 (BTB domain and CNC homolog 1)
- BAZ2A (bromodomain adjacent to zinc finger domain 2A)
- BCAS1 (brain enriched myelin associated protein 1)
- BCL2 (BCL2 apoptosis regulator)
- BEGAIN (brain enriched guanylate kinase associated)
- CADM3 (cell adhesion molecule 3)
- CARTPT (CART prepropeptide)
- CD200 (CD200 molecule)
- CD58 (CD58 molecule)
- CELF2 (CUGBP Elav-like family member 2)
- CHODL (chondrolectin)
- CNGA1 (cyclic nucleotide gated channel subunit alpha 1)
- COX6A2 (cytochrome c oxidase subunit 6A2)
- CPZ (carboxypeptidase Z)
- DNAJB12 (DnaJ heat shock protein family (Hsp40) member B12)
- ELSPBP1 (epididymal sperm binding protein 1)
- EPAS1 (endothelial PAS domain protein 1)
- FBXW10B (F-box and WD repeat domain containing 10B)
- FCN1 (ficolin 1)
- FZR1 (fizzy and cell division cycle 20 related 1)
- GPM6A (glycoprotein M6A)
- GRIK5 (glutamate ionotropic receptor kainate type subunit 5)
- H4C8 (H4 clustered histone 8)
- HABP2 (hyaluronan binding protein 2)
- HAL (histidine ammonia-lyase)
- HFE (homeostatic iron regulator)
- HMOX1 (heme oxygenase 1)
- HRG (histidine rich glycoprotein)
- HSD17B6 (hydroxysteroid 17-beta dehydrogenase 6)
- ICOS (inducible T cell costimulator)
- IL12A (interleukin 12A)
- IL36A (interleukin 36 alpha)
- IRX5 (iroquois homeobox 5)
- ITGB3 (integrin subunit beta 3)
- ITGB4 (integrin subunit beta 4)
- KANK3 (KN motif and ankyrin repeat domains 3)
- KCNJ2 (potassium inwardly rectifying channel subfamily J member 2)
- KCNN1 (potassium calcium-activated channel subfamily N member 1)
- KCNS1 (potassium voltage-gated channel modifier subfamily S member 1)
- LINC00216 (long independently transcribed non-coding RNA 216)
- LINC00312 (long independently transcribed non-coding RNA 312)
- LRCH4 (leucine rich repeats and calponin homology domain containing 4)
- MCF2L (MCF.2 cell line derived transforming sequence like)
- MMP16 (matrix metallopeptidase 16)
- MYH14 (myosin heavy chain 14)
- MYO9B (myosin IXB)
- MYRF (myelin regulatory factor)
- NEB (nebulin)
- NFKBIL1 (NFKB inhibitor like 1)
- NME5 (NME/NM23 family member 5)
- NPTXR (neuronal pentraxin receptor)
- NPY2R (neuropeptide Y receptor Y2)
- NSUN6 (NOP2/Sun RNA methyltransferase 6)
- OGFR (opioid growth factor receptor)
- PATZ1 (POZ/BTB and AT hook containing zinc finger 1)
- PAX7 (paired box 7)
- PLCH1 (phospholipase C eta 1)
- POSTN (periostin)
- PRELID3A (PRELI domain containing 3A)
- PRICKLE3 (prickle planar cell polarity protein 3)
- PRND (prion like protein doppel)
- PRSS22 (serine protease 22)
- RABEP2 (rabaptin, RAB GTPase binding effector protein 2)
- RBBP9 (RB binding protein 9, serine hydrolase)
- RCN3 (reticulocalbin 3)
- RHEB (Ras homolog, mTORC1 binding)
- RMND5A (required for meiotic nuclear division 5 homolog A)
- SCN10A (sodium voltage-gated channel alpha subunit 10)
- SCN1B (sodium voltage-gated channel beta subunit 1)
- SIGLEC6 (sialic acid binding Ig like lectin 6)
- SLC22A6 (solute carrier family 22 member 6)
- SLC6A6 (solute carrier family 6 member 6)
- SLCO1A2 (solute carrier organic anion transporter family member 1A2)
- SMO (smoothened, frizzled class receptor)
- SPEF1 (sperm flagellar and cilia associated 1)
- STAT2 (signal transducer and activator of transcription 2)
- SV2B (synaptic vesicle glycoprotein 2B)
- TBL2 (transducin beta like 2)
- TBX1 (T-box transcription factor 1)
- TCP10L3 (t-complex 10 like 3 (pseudogene))
- TET3 (tet methylcytosine dioxygenase 3)
- TP53TG5 (TP53 target 5)
- TRO (trophinin)
- VPS50 (VPS50 subunit of EARP/GARPII complex)
- WT1 (WT1 transcription factor)
- ZAP70 (zeta chain of T cell receptor associated protein kinase 70)
- ZBTB7A (zinc finger and BTB domain containing 7A)
- ZC2HC1C (zinc finger C2HC-type containing 1C)

Decreased expression (100):
ZBTB48, SCML2, CEP70, FURIN, SECISBP2, UAP1L1, MXD3, TNFRSF14, NKX3-2, CXCL3, H4C3, RTL8A, OPLAH, GLS2, CLUHP3, POMT2, MDFI, CUL9, RAB4B, H4C5, TOP6BL, PALMD, B3GNT3, RHOBTB2, PAK3,
ARID3A, ZFP30, KRT86, FAM184A, MST1R, ALS2CL, CSF1R, FUT1, SCARA3, FBXL7, PRPH, VEZT, SETBP1, CTNNBIP1, HDAC5, NEAT1, SNPH, PCDHGB5, LDAF1, CORO2A, SMAD7, CLEC2B, PLEKHO1, APPL1, MED15,
SPIDR, IFIT2, PCDH17, VWA1, GNL1, GRTP1, CSGALNACT1, BTBD2, FLVCR2, PIK3R2, USB1, DENND2B, EXOC6B, ST6GALNAC2, KIFC1, TNKS2, CXCL1, DNAJC28, TRIM66, ROGDI, CDK3, LRRK1, GABBR1, BCORL1, NPFFR1,
ARHGAP45, PLEKHO2, GALK1, SARS2, MACF1, SPRYD7, FKBP10, SLC14A1, PLCD1, IL7R, AXIN1, DBF4B, EYA4, IFT81, NECAP2, COQ4, BOLA1, ACKR3, C1RL, TRAF2, LMNB1, FOXC1, SDC3, USP19, PLK2

Gene set: tretinoin-5767
